# LGR6 knockdown 96h HA1E

Organism: Homo sapiens
Source: Enrichr library L1000 Kinase and GPCR Perturbations
Set type: genes differentially expressed after knockdown, knockout, mutation or overexpression of the named gene
Resource: https://clue.io/

Up-regulated or higher (300):
A4GALT, AADAC, ABCA11P, ABCC9, ACE, ACTN3, ADAMTSL4, ADAT1, AGGF1, AMD1, AMN, ANGPT2, ANKFY1, ANKRD53, ANP32CP, ANXA4, AP3B1, AP3S1, APC2, APIP, APOL2, ARMH3, ASAH1, ASCL3, ATP9A,
B9D1, BAIAP2L2, BAMBI, BFSP2, BMP3, BPTF, BRS3, BTN2A3P, CACNB2, CALCR, CAT, CBFA2T3, CCDC69, CCNB1, CCT8L2, CD177, CD44, CDIP1, CDKL3, CELA2B, CEP164, CGGBP1, CHRNA10, CHST5, CLDN9,
CMTR1, CNGB1, COL6A1, CRELD1, CROCCP3, CRYBB2, CRYGC, CRYZL1, CSH1, CSHL1, CSTA, CUL9, CYP21A2, CYP26B1, CYP2A7P1, CYP2B7P, DAO, DAPK2, DAPP1, DBF4B, DCSTAMP, DCX, DESI2, DIS3, DKK4,
DNAJA4, DNAJC4, DNPEP, DRD3, DUSP14, DYNC2I1, ECEL1, EMILIN1, ENTPD3, ESRRB, EXOC5, F13B, FAM124B, FANCA, FBXL18, FBXO40, FGF22, FHL5, FICD, FLJ20712, FLT1, FOXL1, FUT4, FZR1, GABRQ,
GAD2, GAST, GBX2, GIPR, GJA9, GLT8D2, GM2A, GMEB1, GML, GNAO1, GNB3, GOLT1B, GPM6B, GPR37L1, GPR63, GPR75, GPRC5D, GRIK3, GRIN2B, GUF1, H4C7, HADH, HAPLN1, HAT1, HERC2P3,
HMOX2, HNF4A, HRH2, IFIH1, IL19, IL9R, JAK3, KCNG1, KCNG2, KCNJ10, KCNJ5, KHDRBS2, KIAA0509, KIAA1614, KLF7, KLHL24, KMT2D, KRT83, KXD1, L3MBTL1, LARGE1, LCOR, LINC01711, LLPH, LMO1,
LOC100130741, LOC157627, LOC220077, LOC729164, LOC92249, LPP, MAML3, MAU2, MBP, MIP, MMP13, MMP15, MPI, MRNIP, MRPL35, MRPL39, MTFR1, MTMR9, MUM1, MXI1, MYCNOS, MYH13, MYOM1, NAT1, NCAPH2,
NCKAP1, NCR2, NFKB2, NHERF2, NKX2-5, NOD1, NOL7, NPAP1, NPC1, NPFF, NPRL2, NQO2, NR5A1, NTN3, OBSCN, OR12D3, OR1E1, OR2H2, OR2W1, OR7A17, OTOF, PACC1, PANK4, PARD6A, PAX4,
PCDH12, PCDHA10, PCDHGA11, PCSK1N, PDK3, PDYN, PEX19, PHLDB1, PHLPP2, PIDD1, PIGN, PKD1, POLL, PPP1R13B, PPP2CB, PPP2R3B, PRAMEF12, PRTN3, PRUNE1, PRY, PTPN1, PTPRH, PXN, RAB2A, RAB40AL,
RABGGTB, RADX, RALGDS, RBPJL, RGSL1, RIPK1, RLBP1, RNF8, RTL10, RXRG, S1PR2, SAFB, SAG, SCIN, SEC14L5, SELL, SEMA3E, SGSM2, SH3BGR, SIGLEC6, SIRPA, SIX5, SLC16A8, SLC1A7, SLC39A9,
SLC4A7, SLC6A16, SLC8A1, SLC9A2, SNTG2, SPAG11A, SPAM1, SRR, STMN3, SYNJ1, TACR1, TAOK1, TAOK3, TAP2, TAS2R13, TBCC, TCL6, TEX14, TEX261, TF, THRB, TMC7, TNFRSF10D, TREH, TRPM6,
TRPV5, TTC39A, TTLL5, TUBA8, UGDH, UNC45A, UNC5C, USP27X, VSX1, WDR19, WNT1, WWC3, XDH, XPC, YWHAH-AS1, ZC3H7B, ZFHX2, ZFPL1, ZNF175, ZNF224, ZNF335, ZNF415, ZNF480, ZNF571, ZNF702P

Down-regulated or lower (300):
CYP2A13, RRP8, PLP2, VANGL1, CD9, SP3, RNPEPL1, NXN, SNX6, GTF2F1, APOF, WDR44, TRAP1, MRPL52, RAB5A, SEMA3D, RLIG1, ARPP19, CSTF2, RPL11, XPO4, SORBS3, CYLC2, R3HCC1, HEXIM1,
HTR1F, EXOSC2, RNF126P1, TLE5, FBXL15, CDH7, CLCA2, HOXA7, PARP2, LOC647070, MGLL, SDF4, TUSC2, RPL14, MNMIP1, NSMAF, GPT, MAZ, SPCS3, KCTD2, PTMA, CYCS, ZNF174, LSM12, TRAM2,
MTMR8, CYP4F8, NABP2, EIF2AK1, SINHCAF, SLC7A8, SPRR3, RPS3, WDR76, ITSN1, PPME1, LRP10, RNPS1, NENF, SLC38A1, ADI1, USP16, AVL9, PPIG, BRD2, IL21R, TTF1, TSPO, PHF20L1, BMS1,
ERCC5, FOXM1, AREL1, LBR, MXD3, SNX5, UQCR10, PRKAG2, HNF1B, SLC11A2, STK25, SLC25A40, PLCH1, DOK2, SF3A2, DNAJC11, TNFAIP2, MARK4, ZFHX4, PPP6R1, EXOSC9, NDUFA13, PIP4K2C, CNTNAP3B, IFT54,
CENPB, SCN1B, SNAPC3, ARF4, STMN1, PTGS1, DCBLD2, COTL1, RAD54L2, SUZ12, MAFB, KIAA0586, RMND5B, RPL19, RMDN3, RPL4, SERPINF2, ATAD3A, CLASP1, CAPZA2, IGF2BP2, MAP3K4, MFAP3, CDKN2D, DNASE1L1,
PTCD1, AGTR2, NCAM2, NFAT5, LOC646934, LRRC75B, RAB4A, BUB1, NKX2-8, PUM1, UBE3A, NUFIP1, NUDCD3, CD68, LRRC1, RENBP, PCBP4, FOSL2, EVL, FOXD1, DDX18, ILKAP, EHBP1L1, RPS13, PCYT1A,
MRPL28, AGFG1, ATP2C1, TRAF3, PLXNA3, CRCP, MLX, CEMIP2, NR2F2, APEX1, EXOSC7, WDR43, LRRC20, BCL7B, USP8, LPAL2, PRR13, TWNK, CNGB3, MYD88, C8A, ANXA11, GPR107, BMP1, PREP,
EDDM3B, PNPLA2, XRCC5, ZNF148, RNF32, BPIFA1, MRPS34, LASP1, AFDN-DT, PARVB, TFAP2C, CSNK1E, RCC1L, LMAN2, CPS1-IT1, MBD3, CAMK2G, NIF3L1, DAZAP1, MGST2, SLC52A2, DNAJC9, JUN, ANGPTL3, SLC9A5,
ST8SIA4, SSNA1, NDC1, CAPN2, EPB41L2, SETD1B, AFG3L2, SRRM1, SETD2, ABCC4, TTTY2, RPL3, BPNT2, SPARC, ELP6, OTUD4, RPL35A, NOAZFP, SYNC, PISD, SMAD4, PIGC, MKLN1, ESRRA, SUPT6H,
SMAD2, ZNF3, TUBA4A, HNRNPU, EEF1G, CRABP2, SLC35E2B, EFNA3, RPL22, LHB, RHOF, H2BC6, THOC2, ERN2, BIRC5, RFC2, ATP2B1, PROC, DENND2A, FOSL1, ELOA, TM9SF3, RNF2, EIF5B, ASPHD1,
CSNK1G2, ANAPC13, C11orf24, SSR1, FGFR2, CDC25B, UBL4A, SLC67A2, VAPA, NF2, LRCH4, CYLC1, NKIRAS2, RND3, MYC, ADGRL1, ST8SIA2, JADE2, RBMX2, POLR3D, COQ7, TMEM115, TLK1, DHX8, NUP188,
NAGLU, ZWINT, COL3A1, R3HDM4, DPH2, ATP6V0E1, DNTTIP2, EVC, HSPA4, RECQL5, ZNF253, CORO1B, GMEB2, RFC5, PAX2, GCDH, ZNF324, CDH18, PEF1, ARHGEF10L, ASIC3, SOCS7, AKAP8, SENP7, MICU1
